Gene set: Belumosudil_SW 1088
Species: Homo sapiens
Database: Harmonizome dataset Tahoe Therapeutics Tahoe 100M Perturbation Atlas
Description: Belumosudil perturbation in SW 1088 cell line (Tahoe Therapeutics)
Set type: drug perturbation
Association: gene-drug perturbation associations by differential expression of gene following drug perturbation
Measurement: gene expression by RNA-seq

Increased expression (100):
- NAMPT (nicotinamide phosphoribosyltransferase)
- CDH13 (cadherin 13)
- HSPA5 (heat shock protein family A (Hsp70) member 5)
- NPM1 (nucleophosmin 1)
- LRRFIP1 (LRR binding FLII interacting protein 1)
- KMT2E (lysine methyltransferase 2E (inactive))
- HNRNPU (heterogeneous nuclear ribonucleoprotein U)
- UACA (uveal autoantigen with coiled-coil domains and ankyrin repeats)
- COL6A3 (collagen type VI alpha 3 chain)
- ERRFI1 (ERBB receptor feedback inhibitor 1)
- HSP90AB1 (heat shock protein 90 alpha family class B member 1)
- APOLD1 (apolipoprotein L domain containing 1)
- ANLN (anillin, actin binding protein)
- NUCKS1 (nuclear casein kinase and cyclin dependent kinase substrate 1)
- ZFAND3 (zinc finger AN1-type containing 3)
- ARL6IP1 (ARL6 interacting reticulophagy regulator 1)
- HYCC1 (hyccin PI4KA lipid kinase complex subunit 1)
- CXCL8 (C-X-C motif chemokine ligand 8)
- ANKRD36 (ankyrin repeat domain 36)
- MAP1B (microtubule associated protein 1B)
- NR3C1 (nuclear receptor subfamily 3 group C member 1)
- RPL5 (ribosomal protein L5)
- MYH9 (myosin heavy chain 9)
- RHEB (Ras homolog, mTORC1 binding)
- DSCAM (DS cell adhesion molecule)
- CDC73 (cell division cycle 73)
- DENND4C (DENN domain containing 4C)
- RAD51B (RAD51 paralog B)
- HOOK2 (hook microtubule tethering protein 2)
- HNRNPA1 (heterogeneous nuclear ribonucleoprotein A1)
- AGAP1 (ArfGAP with GTPase domain, ankyrin repeat and PH domain 1)
- ARID4B (AT-rich interaction domain 4B)
- TMEM165 (transmembrane protein 165)
- TANC1 (tetratricopeptide repeat, ankyrin repeat and coiled-coil containing 1)
- TRIO (trio Rho guanine nucleotide exchange factor)
- PCCA (propionyl-CoA carboxylase subunit alpha)
- TRA2A (transformer 2 alpha homolog)
- UBR4 (ubiquitin protein ligase E3 component n-recognin 4)
- AHNAK (AHNAK nucleoprotein)
- TFG (trafficking from ER to golgi regulator)
- HSP90AA1 (heat shock protein 90 alpha family class A member 1)
- NOTCH2 (notch receptor 2)
- ATP13A3 (ATPase 13A3)
- FXR1 (FMR1 autosomal homolog 1)
- ANXA5 (annexin A5)
- RNF145 (ring finger protein 145)
- BTAF1 (B-TFIID TATA-box binding protein associated factor 1)
- CAPZA2 (capping actin protein of muscle Z-line subunit alpha 2)
- EIF1 (eukaryotic translation initiation factor 1)
- PPP1R15A (protein phosphatase 1 regulatory subunit 15A)
- DNAAF9 (dynein axonemal assembly factor 9)
- KCNMA1 (potassium calcium-activated channel subfamily M alpha 1)
- IGF2BP3 (insulin like growth factor 2 mRNA binding protein 3)
- DNAJC5 (DnaJ heat shock protein family (Hsp40) member C5)
- FER (FER tyrosine kinase)
- PDS5B (PDS5 cohesin associated factor B)
- KDM6A (lysine demethylase 6A)
- HIVEP2 (HIVEP zinc finger 2)
- ZNF292 (zinc finger protein 292)
- TTK (TTK protein kinase)
- ITGA6 (integrin subunit alpha 6)
- RAD23B (RAD23 nucleotide excision repair protein B)
- PRELID2 (PRELI domain containing 2)
- FLNA (filamin A)
- TJP1 (tight junction protein 1)
- SEL1L (SEL1L adaptor subunit of SYVN1 ubiquitin ligase)
- BBX (BBX high mobility group box domain containing)
- PTPN14 (protein tyrosine phosphatase non-receptor type 14)
- UBE2D3 (ubiquitin conjugating enzyme E2 D3)
- PGK1 (phosphoglycerate kinase 1)
- RPS19 (ribosomal protein S19)
- GNG2 (G protein subunit gamma 2)
- RICTOR (RPTOR independent companion of MTOR complex 2)
- SQSTM1 (sequestosome 1)
- KATNAL1 (katanin catalytic subunit A1 like 1)
- PTK2 (protein tyrosine kinase 2)
- TXNRD1 (thioredoxin reductase 1)
- HNRNPH1 (heterogeneous nuclear ribonucleoprotein H1)
- AFF3 (ALF transcription elongation factor 3)
- TNFRSF10B (TNF receptor superfamily member 10b)
- SMARCC1 (SWI/SNF related BAF chromatin remodeling complex subunit C1)
- IGFBP7 (insulin like growth factor binding protein 7)
- TENT2 (terminal nucleotidyltransferase 2)
- PID1 (phosphotyrosine interaction domain containing 1)
- PICALM (phosphatidylinositol binding clathrin assembly protein)
- RPS25 (ribosomal protein S25)
- KMT2A (lysine methyltransferase 2A)
- DLG1 (discs large MAGUK scaffold protein 1)
- FRMD6 (FERM domain containing 6)
- GSK3B (glycogen synthase kinase 3 beta)
- ELL2 (elongation factor for RNA polymerase II 2)
- HNRNPR (heterogeneous nuclear ribonucleoprotein R)
- SPOCK1 (SPARC (osteonectin), cwcv and kazal like domains proteoglycan 1)
- FMNL2 (formin like 2)
- ARRDC3 (arrestin domain containing 3)
- LCOR (ligand dependent nuclear receptor corepressor)
- PMEPA1 (prostate transmembrane protein, androgen induced 1)
- SHB (SH2 domain containing adaptor protein B)
- ANKRD33B (ankyrin repeat domain 33B)
- DCP2 (decapping mRNA 2)

Decreased expression (100):
GAPDH, IGFBP3, SERPINE1, F3, TGFBI, TMSB10, TFPI, LOC112694756, FTL, PSD3, ASPH, CALU, SDC4, ZC3HAV1, FN1, HLA-B, ANKIB1, NDRG1, PHLDA1, RPS6KC1, GLG1, RABGEF1, EGFR, VIM, NUFIP2,
HM13, DPYSL2, HIP1, PDLIM5, SEPTIN7, COL6A1, TSC22D2, EGR1, SPARC, EDIL3, WSB1, NEDD4L, TGFB1, CALD1, OGA, HIF1A, LOX, RSAD2, SLC35E1, CAVIN1, BRD2, UBC, RBMS3, TANC2, PKM,
RRBP1, PCOLCE, NCOR2, COMMD1, HLA-A, CLIC4, MRPS6, DDIT4, HBP1, RPLP1, HIPK2, PIAS1, KIF13A, IFIT2, ARIH1, AGO3, HIRA, RAP1A, C1D, CLIP2, ECE1, HNRNPC, SCFD1, USP34, SPDYA,
ERC2, CCT6A, KLHDC10, CTSD, SMURF2, AP3B1, CD99, NEMF, CSNK1A1, SAR1A, HLA-C, ARPC2, CCDC88A, DPYD, MIER1, MVP, CLCC1, MGRN1, SIPA1L1, CDK6, BHLHE40, ZMYND8, TSPAN9, CSNK1E, P4HA1
